Organism: Homo sapiens
Source: Harmonizome dataset Tahoe Therapeutics Tahoe 100M Perturbation Atlas
Set type: drug perturbation
Association: gene-drug perturbation associations by differential expression of gene following drug perturbation
Measurement: gene expression by RNA-seq

Increased expression (100):
KCNMA1, AKAP12, DCBLD2, SEPTIN9, ABCA1, ATP13A3, FLNB, MDM2, FTH1, FNDC3B, HSP90AB1, SBF2, OPTN, NDRG1, KLF7, PALM2AKAP2, NAV2, TNIP1, DLG1, MYH9, AKT3, ZNF148, OGA, TNFRSF10B, C1D,
RTN4, STC1, YWHAG, P4HA1, RHOBTB3, FAM107B, EEF2, ELL2, GOLGA4, BNIP3L, MSN, HIVEP2, DPYSL3, ARRDC3, SLC22A23, GPC6, FBN1, LOXL2, YWHAQ, ZNF292, IGFN1, YEATS2, ITGB1, ADAM17, CD44,
SMG1, CENPF, HUWE1, EPAS1, MYADM, FOSL1, TPM3, EGLN1, ANKRD11, SPARC, AUTS2, MB21D2, NFKBIZ, PPFIBP1, UAP1, HNRNPDL, ADAM9, VEGFA, ATXN1, ANO6, PRKD3, EIF1, MTR, XPO1, CYLD,
CTSB, CALM2, WDFY1, SLC41A2, ANKRD33B, SLC6A6, POLR2A, MMP12, SNX9, ESYT2, SHB, GLS2, CLU, UBA6, ANXA2, BCL2L1, MEF2A, VOPP1, HELZ, HIP1, KIAA1217, INSIG2, LDHA, NGLY1, SETD5

Decreased expression (100):
- ADAMTS6 (ADAM metallopeptidase with thrombospondin type 1 motif 6)
- TMSB10 (thymosin beta 10)
- HSPA5 (heat shock protein family A (Hsp70) member 5)
- LOX (lysyl oxidase)
- RIGI (RNA sensor RIG-I)
- COL8A1 (collagen type VIII alpha 1 chain)
- IGFBP3 (insulin like growth factor binding protein 3)
- ZC3HAV1 (zinc finger CCCH-type containing, antiviral 1)
- KCNQ5 (potassium voltage-gated channel subfamily Q member 5)
- AHNAK (AHNAK nucleoprotein)
- COL5A1 (collagen type V alpha 1 chain)
- FN1 (fibronectin 1)
- CACNA2D3 (calcium voltage-gated channel auxiliary subunit alpha2delta 3)
- ABI3BP (ABI family member 3 binding protein)
- SAMD9 (sterile alpha motif domain containing 9)
- MX2 (MX dynamin like GTPase 2)
- CDH13 (cadherin 13)
- PRSS23 (serine protease 23)
- IFIT2 (interferon induced protein with tetratricopeptide repeats 2)
- CANX (calnexin)
- RSAD2 (radical S-adenosyl methionine domain containing 2)
- PLAT (plasminogen activator, tissue type)
- IFIT3 (interferon induced protein with tetratricopeptide repeats 3)
- HLA-B (major histocompatibility complex, class I, B)
- ZBTB20 (zinc finger and BTB domain containing 20)
- MAP1B (microtubule associated protein 1B)
- MAP4K4 (mitogen-activated protein kinase kinase kinase kinase 4)
- IFI16 (interferon gamma inducible protein 16)
- LMNA (lamin A/C)
- FSTL1 (follistatin like 1)
- SH3KBP1 (SH3 domain containing kinase binding protein 1)
- SEMA5A (semaphorin 5A)
- PARP14 (poly(ADP-ribose) polymerase family member 14)
- SP100 (SP100 nuclear body protein)
- MEIS2 (Meis homeobox 2)
- MARCKS (myristoylated alanine rich protein kinase C substrate)
- RBMS3 (RNA binding motif single stranded interacting protein 3)
- CAVIN1 (caveolae associated protein 1)
- RPS6KC1 (ribosomal protein S6 kinase C1)
- RASAL2 (RAS protein activator like 2)
- IFITM1 (interferon induced transmembrane protein 1)
- EXT1 (exostosin glycosyltransferase 1)
- VCL (vinculin)
- ASPH (aspartate beta-hydroxylase)
- PCDH7 (protocadherin 7)
- DIRAS3 (DIRAS family GTPase 3)
- ABL2 (ABL proto-oncogene 2, non-receptor tyrosine kinase)
- FNDC3A (fibronectin type III domain containing 3A)
- CUX1 (cut like homeobox 1)
- OASL (2'-5'-oligoadenylate synthetase like)
- EFNA5 (ephrin A5)
- PDE4D (phosphodiesterase 4D)
- SDCCAG8 (SHH signaling and ciliogenesis regulator SDCCAG8)
- SORBS2 (sorbin and SH3 domain containing 2)
- IL7R (interleukin 7 receptor)
- BRIP1 (BRCA1 interacting DNA helicase 1)
- SLC38A1 (solute carrier family 38 member 1)
- VEGFC (vascular endothelial growth factor C)
- PLXNA2 (plexin A2)
- IFIH1 (interferon induced with helicase C domain 1)
- RNF213 (ring finger protein 213)
- TFPI (tissue factor pathway inhibitor)
- CYTH3 (cytohesin 3)
- IMMP2L (inner mitochondrial membrane peptidase subunit 2)
- SUCNR1 (succinate receptor 1)
- AEBP2 (AE binding protein 2)
- SLCO1B3-SLCO1B7 (SLCO1B3-SLCO1B7 readthrough)
- S100A10 (S100 calcium binding protein A10)
- DKK3 (dickkopf Wnt signaling pathway inhibitor 3)
- LRRC17 (leucine rich repeat containing 17)
- HLA-C (major histocompatibility complex, class I, C)
- JAZF1 (JAZF zinc finger 1)
- GLIS3 (GLIS family zinc finger 3)
- TNS3 (tensin 3)
- COL1A2 (collagen type I alpha 2 chain)
- SLFN5 (schlafen family member 5)
- PARD3 (par-3 family cell polarity regulator)
- CDK13 (cyclin dependent kinase 13)
- ZSWIM6 (zinc finger SWIM-type containing 6)
- SAMD9L (sterile alpha motif domain containing 9 like)
- HLCS (holocarboxylase synthetase)
- INTS6 (integrator complex subunit 6)
- WARS1 (tryptophanyl-tRNA synthetase 1)
- MRPS6 (mitochondrial ribosomal protein S6)
- MT2A (metallothionein 2A)
- COL1A1 (collagen type I alpha 1 chain)
- P4HA2 (prolyl 4-hydroxylase subunit alpha 2)
- SYT1 (synaptotagmin 1)
- MBD5 (methyl-CpG binding domain protein 5)
- LDLRAD4 (low density lipoprotein receptor class A domain containing 4)
- GNAI2 (G protein subunit alpha i2)
- CKAP4 (cytoskeleton associated protein 4)
- GFPT1 (glutamine--fructose-6-phosphate transaminase 1)
- EHBP1 (EH domain binding protein 1)
- EGFR (epidermal growth factor receptor)
- DCLK2 (doublecortin like kinase 2)
- IFIT1 (interferon induced protein with tetratricopeptide repeats 1)
- FMN2 (formin 2)
- TEAD1 (TEA domain transcription factor 1)
- S100A4 (S100 calcium binding protein A4)

Gene set: Macitentan_A-172
Macitentan perturbation in A-172 cell line (Tahoe Therapeutics)
